Organism: Homo sapiens
Source: Harmonizome dataset NIBR DRUG-seq U2OS MoA Box Gene Expression Profiles
Set type: drug perturbation
Association: gene-drug perturbation associations by differential expression of gene following drug perturbation
Measurement: gene expression by RNA-seq

Increased expression (1):
- ARF1 (ARF GTPase 1)

Gene list: BF-81-LL19_0.01uM
Dose=0.01uM, Known ACE inhibitor (Novartis)
